# Nup155 Insufficiency Pluripotent Network GSE111596 1

Organism: Mus musculus
Source: Enrichr library RNAseq Automatic GEO Signatures Mouse
Set type: genes differentially expressed between conditions of a GEO RNA-seq study

Up-regulated or higher (250):
2610528J11Rik Acta1 Acta2 Adgrl2 Aif1l Aldh7a1 Anxa6 Arhgap45 Arhgdig Arl4c Arpc5 Arrb1 Arrdc1 Atp10a B4galnt1 Bahcc1 Bcar1 Bcl2l1 Bmerb1 Bmp1 Bok Ca2 Ca3 Ca4 Cald1
Capn2 Carm1 Ccdc124 Ccne1 Cd276 Cdca7l Cdk2ap1 Cfl1 Cldn6 Cldn7 Cnn1 Cnn2 Col1a1 Crip2 Csf1 Csrnp1 Csrp1 Cthrc1 Cyb5a Dag1 Dapk3 Dbn1 Dcakd Ddr1 Dennd2a
Dlg4 Dll3 Dnmt3a Dnmt3b Doc2a Dok2 Dpy30 Dtx4 Dusp6 Dusp9 Eef1akmt1 Eef1d Efnb2 Ehmt2 Emb Eno3 Enpp2 F2r Fabp5 Fads2 Fbxo2 Fgd2 Fjx1 Fkbp1a Foxi3
Foxo4 Frmd5 Fzd2 Fzd7 Gadd45g Galk1 Gdap1l1 Gm6166 Gm7993 Gm8186 Gnai1 Gng10 Gpc1 Gprc5c Gramd2b Gsn Guk1 Hdac7 Hdgf Hdgfl3 Hes6 Igdcc4 Igf2 Igsf9 Ilk
Inppl1 Irf1 Isy1 Isyna1 Itga3 Jakmip2 Kank1 Kcnj3 Kctd17 Kif1a Krt18 Krt8 Lin28a Lrp5 Map3k5 Map7d1 Mapk8ip1 Mapkapk2 Marcks Mest Metrn Miip Mrps33 Ms4a4d Mtap
Mtcl1 Myadm Myl12a Myl9 Myo1c Nfatc4 Nherf1 Nkain1 Nlgn2 Myc Nop10 Nr2f6 Nrgn Nsd2 Nt5dc2 Nudt11 Obsl1 Odc1 Id3 Ost4 Parva Pbx1 Pbx2 Pcbp4 Pclaf
Pde1b Pdlim2 Pdlim7 Pdzd4 Pea15a Pex6 Pfn1 Pgam1 Phlda1 Pim2 Pkdcc Pla2g12a Plcxd1 Plekha1 Podxl Polr3h Pou3f1 Ppa1 Ppfibp1 Ppp1r1a Prnp Prom1 Prph Prps2 Prr7
Prtg Psme1 Psme2 Ptma Ptpn13 Ptpru Rab15 Rab5if Rbpms2 Rcbtb2 Rcc1 Rims4 Rnd3 Rnf122 Rnf128 Samd1 Samd4 Sdc1 Sel1l3 Serinc5 Setd7 Sfrp2 Six1 Slc16a2 Slc1a3
Slc43a2 Slc7a6 Smco4 Smo Snrpa1 Snrpg Sparc Spats2 Sptb Srf Ssbp3 Stard10 Stbd1 Sulf1 Syde2 Syt13 Tagln Tap2 Tceal9 Tcf7l1 Tes Tk1 Tmem59l Tpi1 Tpm1
Tpm2 Tpm4 Tpst1 Trib1 Trim12c Tspan4 Tuba1a Tubb6 Ugt8a Umps Unc5b Vgf Vrtn Vsig10 Vwa2 Wasf1 Wdr86 Xrcc6 Ywhaq Zbtb12 Zcchc3 Zdbf2 Zfp423 Zfp608 Zyx

Down-regulated or lower (250):
Abcb5 Abhd4 Acap2 Acsbg3 Acsl1 Adap1 Adgrd1 Aff1 Alg13 Alyreffm5 Ankrd12 Ankrd33b Ankrd45 Aoah Ap5m1 Apbb2 Aqp3 Arfgef2 Arid5b Asxl2 Ate1 Atxn3 AW549877 Baz2b Bnc2
Brd4 Brd8 Brwd1 Camk1d Canx Ccdc121 Ccser2 Cd81 Cdc14a Cdc37l1 Cdk19 Cdkn1a Ceacam1 Cggbp1 Chd2 Chm Cirsr Clock Cnpy1 Cobl Cpne1 Cpt1a Crebrf Cryzl1 Dact2
Ddias Dennd2c Dennd6a Dhtkd1 Dlgap3 Dnah8 Dnajc13 Dnajc3 Dzip1 Eda2r Eea1 Eif1ad3 Eif1ad7 Eif1ad8 Eif4a2 Elovl7 Eng Epha4 Ephx1 Esrrb Fam120c Fam13b Fbrsl1 Fbxl3 Fn1
Fndc3a Fnip1 Frmd4a Frrs1 Fubp3 Fzd5 Gaa Galnt6 Gdf15 Gigyf2 Gli2 Gm11839 Gm12183 Gm14411 Gm2381 Gm7972 Gprasp1 Hectd4 Hexb Igf2r Il17rd Il6st Itga9 Jag1 Kank2
Kat6b Kctd19 Kdm3a Kdm3b Kidins220 Kif15 Kit Klf10 Klf12 Klf4 Klf5 Klhl20 Klhl24 Kmt2c Krit1 Lama1 Lap3 Leng8 Lgals3 Lima1 Lrig1 Lrig2 Lrrc31 Lrrc34 Ly75
Marf1 Mbd6 Mdm4 Mga Miga1 Atr Morc1 Mov10 Mras Ms4a6d Msi2 Mybl1 Myh13 Myo6 Nanog Napsa Ncam1 Ncoa1 Ndrg1 Nf1 Nfatc2ip Nfkbia Nid1 Notch4 Nr5a2
Ntn1 Nucb1 Nudt12 Nup155 Nxt2 Ogt P2rx7 Pdpk1 Pfkp Phf11d Pias2 Pif1 Pla1a Pnma5 Pramel36 Pramel49 Prdm14 Pros1 Prr13 Prune2 Psg16 Psrc1 Rasgef1a Rbl2 Rbm4b
Rnf125 Rragc Rreb1 Sacs Sall3 Sat1 Scamp5 Sec16a Sel1l Septin1 Serpinb6c Sfrp1 Shf Shisa2 Sirt1 Slc12a6 Slc15a1 Slc17a9 Slc1a1 Slc25a36 Slc66a2 Smcr8 Snx30 Sorl1 Spag9
Spata31d1b Stk38 Svil Tbc1d24 Tbx3 Tet2 Tfcp2l1 Tiam1 Tmc6 Tmem106b Tmem131 Tmem39a Tmem72 Tmem92 Tnks Tpp1 Trim23 Trpm1 Ttc28 Ubn1 Ubr5 Ubxn2a Uevld Usp32 Usp9x
Vwa8 Wdfy3 Wdr62 Wnk1 Wsb1 Yes1 Ypel2 Zbtb20 Zbtb38 Zbtb7a Zfas1 Zfc3h1 Zfp229 Zfp292 Zfp296 Zfp59 Zfp654 Zfp655 Zfp697 Zfp704 Zfp991 Zfp992 Zmym6 Znf41-ps Zscan4a

Study: GSE111596
